# BRD-K07859598_Raf1 Kinase Inhibitor I_HCC515_6.0_h_10.0_um

Organism: Homo sapiens
Source: Harmonizome dataset LINCS L1000 CMAP Signatures of Differentially Expressed Genes for Small Molecules
Set type: small molecule perturbation
Association: gene-small molecule associations by differential expression of gene following small molecule perturbation
Measurement: gene expression by L1000 assay

Increased expression (26):
1060P11.3, ALOX5AP, CCL2, CD200, CD40, DMD, EDEM1, ELMO1, FOSB, FSD1, IDO1, MAGEA3, MAGEA6, PDZK1IP1, PVALB, RAB21, RAI2, RGCC, SERPINB2, SFTPB, SLC6A8, STC1, STC2, SYNGR3, TCF4,
TIPARP

Decreased expression (39):
POSTN SCAND1 CBR3 XPNPEP1 RARRES1 TGFBR2 PLAT CAST CDCA4 NEBL RBP1 YTHDF1 AGR2 EIF1AY ISLR RBMS1 AUTS2 TSPAN4 NR2F1 DLC1 LUM ALDH7A1 TAGLN TGFBR3 DCN
PROM1 EMP2 TSPYL5 STOM ECM1 SDC1 CPNE1 CXCL12 SAT1 TIMP3 SFN ADD3 TPM1 CXADR
